# Alosetron

Organism: Homo sapiens
Source: Enrichr library Proteomics Drug Atlas 2023
Set type: proteins whose abundance changes after treatment with a compound
Resource: https://www.nature.com/articles/s41587-022-01539-0

Up-regulated or higher (143):
TSTD2 ZFP36L1 ASH1L IER3IP1 MATR3 DPYSL2 NOL12 CEP112 EHF CBLC TMCO6 KAT5 SULF2 PDE7A MKS1 RARG RPL35 MCUR1 SP140 LMBR1 ITFG2 NQO1 CTNND2 SPHK2 SMPD1
HKDC1 LIPT1 FAS EWSR1 ALDH1A3 NAV2 TOP1MT ALK NEK2 ARL14EPL SLC35B1 MSRB2 MYBPC1 RPUSD1 GPN3 HSPG2 ZBTB44 CCM2 HAUS7 DEPDC1 RSL24D1 KMT2B CDC42EP3 KLHL12 ZXDB
RITA1 DUOX1 FRMPD1 CELSR2 SNX24 KCTD14 AAMDC SERF2 METAP1D VAMP8 ORC3 COA3 MIIP TIMM22 GALNT18 BACH2 RNF138 CDC26 FSIP2 PGK2 PPP1R14B TEX15 HEMK2 ZNF417 RPGR
CA8 SEZ6L2 DCAF10 SUPT7L PRKAA2 ATG3 CCDC57 ZBTB17 HSH2D GPATCH2L ZNF226 EEF1A1 EPDR1 HOXA9 NIN TLE1 VAV1 RPL10 MVB12B LAMA2 CAMKMT ZBTB45 ZNF799 CLIC6 C2CD4C
NKIRAS2 MARK2 CNKSR1 CXXC5 RTN4R REV1 ZNF195 UHMK1 HAS3 ARHGEF4 FBXW2 MAP3K11 SET CPEB3 ZNF367 ZNF444 TCHP VCF1 DEDD ERCC8 BCORL1 PABPN1 ATP8B2 SC5D TRANK1
LGALSL ABCF1 RERE TNFAIP1 UROS LMBRD1 ZSCAN32 PFDN4 SCARA3 SLC25A26 PMFBP1 UCHL5 H3C1 PTPRB SAXO6 TRIM15 N4BP2L2 FAM185A

Down-regulated or lower (143):
CASZ1, CPAP, AZGP1, PIP, CCNQ, HNF4A, PTPRD, KCTD21, AKR1C3, DPY19L2, SUMF1, TIMM10B, CERK, ZNF746, SLC39A4, KLHL23, SLC39A8, ZNF808, BMPR1B, COBL, ATE1, RGN, UQCRH, ZNF264, F13A1,
RCAN3, S100A14, ZNF446, SLC7A2, THSD4, OPHN1, ZNF397, FURIN, PRKCH, RABEP2, PET100, GPBP1L1, RALGAPA2, OGFOD2, CYB561, HBA1, ALDH1A1, PTGES, CD63, HAL, PHLDA3, PDGFC, DPP4, TMEM120B, SPIRE1,
SLC43A3, HYAL2, SPIN2B, FBXW8, PCSK9, NR1H2, SBSN, PLA2G12A, CLIC3, BTBD3, PPP2R5C, ZNF100, MGST3, CLASP2, HAUS1, SPPL3, SESTD1, GPANK1, MYH7B, ARL6IP6, NUDT18, PEX6, SERINC3, CRYBG2, PPM1L,
FAM89A, TRERF1, PLEKHH1, CKM, ZNF7, MARVELD3, PEX16, ARG2, PTTG1IP, ATRN, ECM1, LTBR, SEC11C, ROGDI, MCTP2, DMWD, COL17A1, MTF1, PML, SEMA3C, CES2, CD81, FBF1, TMEM64, PEX2,
GLMP, STK40, LRP12, ZNF320, ZNF250, NR2C1, KPTN, BSN, EXT1, SLC26A6, KPNA5, UST, ALG6, IFT52, ETV6, ADIPOR1, TM2D3, ARID5B, SLC6A8, P4HA1, ZNF611, SESN1, HIPK1, FER1L5, ABCB1,
FBXW4, SAMTOR, PCGF3, UBL3, TMEM94, NCAM1, HYKK, CENPK, PIEZO2, CCDC112, WNK2, TMEM192, SIDT2, GJB3, ABCB4, BBS1, PRUNE2, EIF4EBP2
